Organism: Homo sapiens
Source: Enrichr library LINCS L1000 Ligand Perturbations
Set type: genes differentially expressed after treatment with a ligand
Resource: https://clue.io/

Up-regulated or higher (149):
- PLAC8 (placenta associated 8)
- MUC5B (mucin 5B, oligomeric mucus/gel-forming)
- CBR3 (carbonyl reductase 3)
- PDE10A (phosphodiesterase 10A)
- KPNA3 (karyopherin subunit alpha 3)
- SFN (stratifin)
- EVL (Enah/Vasp-like)
- MBP (myelin basic protein)
- KCTD12 (potassium channel tetramerization domain containing 12)
- DMAC2L (distal membrane arm assembly component 2 like)
- DOCK4 (dedicator of cytokinesis 4)
- OLFML2B (olfactomedin like 2B)
- SPINK4 (serine peptidase inhibitor Kazal type 4)
- GALNT1 (polypeptide N-acetylgalactosaminyltransferase 1)
- CALML5 (calmodulin like 5)
- TOMM20 (translocase of outer mitochondrial membrane 20)
- FLNC (filamin C)
- ANOS1 (anosmin 1)
- COL6A1 (collagen type VI alpha 1 chain)
- FOLR1 (folate receptor alpha)
- HEPH (hephaestin)
- CLU (clusterin)
- TGFBR3 (transforming growth factor beta receptor 3)
- SLC6A14 (solute carrier family 6 member 14)
- NAA15 (N-alpha-acetyltransferase 15, NatA auxiliary subunit)
- MARCHF3 (membrane associated ring-CH-type finger 3)
- DNAJC15 (DnaJ heat shock protein family (Hsp40) member C15)
- ETNPPL (ethanolamine-phosphate phospho-lyase)
- GMDS (GDP-mannose 4,6-dehydratase)
- TMEM100 (transmembrane protein 100)
- ITGA7 (integrin subunit alpha 7)
- CTNNA1 (catenin alpha 1)
- USP11 (ubiquitin specific peptidase 11)
- GPM6B (glycoprotein M6B)
- TNPO1 (transportin 1)
- DHRS2 (dehydrogenase/reductase 2)
- EIF4G1 (eukaryotic translation initiation factor 4 gamma 1)
- MUC5AC (mucin 5AC, oligomeric mucus/gel-forming)
- PSENEN (presenilin enhancer, gamma-secretase subunit)
- FCGBP (Fc gamma binding protein)
- FKBP11 (FKBP prolyl isomerase 11)
- CD99 (CD99 molecule (Xg blood group))
- STAR (steroidogenic acute regulatory protein)
- RBKS (ribokinase)
- SELE (selectin E)
- MYBPC1 (myosin binding protein C1)
- BABAM2 (BRISC and BRCA1 A complex member 2)
- SDC2 (syndecan 2)
- IGFBP4 (insulin like growth factor binding protein 4)
- CXCL14 (C-X-C motif chemokine ligand 14)
- MAOA (monoamine oxidase A)
- YBX3 (Y-box binding protein 3)
- CPE (carboxypeptidase E)
- PIPOX (pipecolic acid and sarcosine oxidase)
- IGKC (immunoglobulin kappa constant)
- TMEM255A (transmembrane protein 255A)
- NEFL (neurofilament light chain)
- CDC42BPA (CDC42 binding protein kinase alpha)
- PLAGL1 (PLAG1 like zinc finger 1)
- S100A1 (S100 calcium binding protein A1)
- DHCR7 (7-dehydrocholesterol reductase)
- IER3 (immediate early response 3)
- ENPP1 (ectonucleotide pyrophosphatase/phosphodiesterase 1)
- SORBS1 (sorbin and SH3 domain containing 1)
- NKTR (natural killer cell triggering receptor)
- SRRM2 (serine/arginine repetitive matrix 2)
- PEG3 (paternally expressed 3)
- ACTA1 (actin alpha 1, skeletal muscle)
- GOLGA4 (golgin A4)
- KLF2 (KLF transcription factor 2)
- AAK1 (AP2 associated kinase 1)
- DYRK2 (dual specificity tyrosine phosphorylation regulated kinase 2)
- S100A2 (S100 calcium binding protein A2)
- TRAK1 (trafficking kinesin protein 1)
- ASS1 (argininosuccinate synthase 1)
- PTPRN2 (protein tyrosine phosphatase receptor type N2)
- EZR (ezrin)
- DCLK1 (doublecortin like kinase 1)
- TMT1A (thiol methyltransferase 1A)
- NAMPT (nicotinamide phosphoribosyltransferase)
- PRUNE2 (prune homolog 2 with BCH domain)
- MUC2 (mucin 2, oligomeric mucus/gel-forming)
- C2CD2 (C2 calcium dependent domain containing 2)
- PUF60 (poly(U) binding splicing factor 60)
- DHDDS (dehydrodolichyl diphosphate synthase subunit)
- CYP3A5 (cytochrome P450 family 3 subfamily A member 5)
- RNF167 (ring finger protein 167)
- SPOCK2 (SPARC (osteonectin), cwcv and kazal like domains proteoglycan 2)
- PON2 (paraoxonase 2)
- MSLN (mesothelin)
- NEFM (neurofilament medium chain)
- ADCY2 (adenylate cyclase 2)
- GABRP (gamma-aminobutyric acid type A receptor subunit pi)
- TFF3 (trefoil factor 3)
- PHACTR2 (phosphatase and actin regulator 2)
- RNASET2 (ribonuclease T2)
- ACTC1 (actin alpha cardiac muscle 1)
- TNFAIP2 (TNF alpha induced protein 2)
- RIPOR2 (RHO family interacting cell polarization regulator 2)
- XPNPEP1 (X-prolyl aminopeptidase 1)
- BHLHE41 (basic helix-loop-helix family member e41)
- SERPINA1 (serpin family A member 1)
- MRPL33 (mitochondrial ribosomal protein L33)
- CCL20 (C-C motif chemokine ligand 20)
- ABAT (4-aminobutyrate aminotransferase)
- CST3 (cystatin C)
- MEG3 (maternally expressed 3)
- PDE1A (phosphodiesterase 1A)
- FRY (FRY microtubule binding protein)
- TMPRSS3 (transmembrane serine protease 3)
- DDX24 (DEAD-box helicase 24)
- UCP2 (uncoupling protein 2)
- ZNF91 (zinc finger protein 91)
- S100A14 (S100 calcium binding protein A14)
- ADD3 (adducin 3)
- PBX1 (PBX homeobox 1)
- LTF (lactotransferrin)
- CFD (complement factor D)
- FABP6 (fatty acid binding protein 6)
- PER2 (period circadian regulator 2)
- GNL3L (G protein nucleolar 3 like)
- FNBP1 (formin binding protein 1)
- TCF7L2 (transcription factor 7 like 2)
- ANXA10 (annexin A10)
- NEAT1 (nuclear paraspeckle assembly transcript 1)
- AKR1C2 (aldo-keto reductase family 1 member C2)
- AGT (angiotensinogen)
- NPIPB3 (nuclear pore complex interacting protein family member B3)
- TAC1 (tachykinin precursor 1)
- QKI (QKI, KH domain containing RNA binding)
- DLK1 (delta like non-canonical Notch ligand 1)
- PDLIM4 (PDZ and LIM domain 4)
- ACSBG1 (acyl-CoA synthetase bubblegum family member 1)
- IL1R2 (interleukin 1 receptor type 2)
- S100P (S100 calcium binding protein P)
- C1orf54 (chromosome 1 open reading frame 54)
- IGL (immunoglobulin lambda locus)
- WDR7 (WD repeat domain 7)
- FOXC1 (forkhead box C1)
- TXNIP (thioredoxin interacting protein)
- BBOF1 (basal body orientation factor 1)
- FOSL2 (FOS like 2, AP-1 transcription factor subunit)
- NUCKS1 (nuclear casein kinase and cyclin dependent kinase substrate 1)
- TMEM47 (transmembrane protein 47)
- PLP1 (proteolipid protein 1)
- FABP7 (fatty acid binding protein 7)
- CX3CR1 (C-X3-C motif chemokine receptor 1)
- SF3B1 (splicing factor 3b subunit 1)
- SLC75A1 (solute carrier family 75 member 1)

Down-regulated or lower (160):
ABCB6, ABCC1, ABCC4, ACP5, ADH5, ADM, AFG2B, AKT3, ALDH1A1, ALDH1A3, AMD1, ASAH1, ATRN, BTN3A2, C1R, CALR, CAMK2N1, CAV1, CCN1, CCNG2, CD177, CD200, CD47, CDC42EP3, CDK19,
CFI, CITED2, CLEC2B, CMAS, CPB1, CRK, CTBP2, CTSK, CUX2, CXCL10, CXCL11, CXCL9, DAB2, DCAF10, DEGS1, DNAJB2, DPP4, EFEMP1, EHF, EID1, F2R, FAM13A, FAP, FGG, FHOD3,
FKBP1A, FLRT3, FN1, G0S2, GALNT6, GBP1, GJA1, GOLT1B, H2AC6, H2BC12, H2BC12L, H2BC5, HEG1, HOPX, HPGD, ICAM1, IDH3B, IFI16, IFIT1, IFIT3, IFITM1, IGFBP6, IL1RAP, IL32, IL6ST,
ITGA4, ITGA6, ITGB5, ITGBL1, ITM2A, IVNS1ABP, KANK1, KLHDC2, KLHL9, KRAS, LDHB, LGALS1, MAGEA3, MAGEA6, MALL, MDFIC, ME2, MED21, MFHAS1, MGAM, MKKS, MLLT3, MMP1, MMP9, MOXD1,
MTA1, MX1, MYO1B, NIBAN1, NKX2-2, NLRP2, NQO1, NRIP1, P3H2, PAGE4, PCDH9, PCMTD2, PCOLCE, PDHX, PLBD1, PLCB4, POMZP3, PPBP, PPFIBP1, PRG2, PRNP, PRRX1, RECQL, REXO2, RGS10,
RIT1, RSAD2, SCGB1D2, SEMA3C, SERPINB2, SERPINE2, SGK1, SH3BP4, SHC1, SIK1, SLC37A4, SORBS3, SPARC, SPON2, STAT1, STON1, SULF1, SUPV3L1, TFPI2, TGFB1, TGFB1I1, TGFBI, TMSB15A, TP53BP1, TRAPPC4,
TYMS, UBE3C, UTP14A, VCAN, WAC, WASF1, WNT5A, YTHDF1, YWHAE, ZNF281

Gene set: IL17-MCF7
